Organism: Homo sapiens
Source: CM4AI KOLF21J CRISPRi Gene Perturbation Atlas, Harmonizome

Up-regulated genes (283):
SH3TC1, LY6G6D, TRIM74, GSTM5, LMX1A, NR1H2, CRIPT, P2RX3, LCN12, FCRL5, ITIH2, TMPRSS11F, ANKRD61, ATG7, HSPA1L, MTHFD2L, MS4A15, TSPAN19, ANKRD11, MMP21, NCBP2L, TAPBPL, GYPB, MS4A7, KATNB1,
PKN2, LDLRAD2, RTL5, RNF138, ABI3, CEP76, ABCG2, IL16, C1orf53, C8orf89, PROKR1, B3GALT2, POTEI, CD164, AJM1, LOC112694756, COX7A1, CXCL1, CLPTM1, OR9A4, ZNF254, KLHL32, PTGFR, CASK, TRIM45,
UNC80, CXCL2, DMRTB1, ANAPC10, TRIM17, PCDHB13, OXTR, ABCA4, TTC33, C7orf57, HCK, LRTM3, WFDC8, YPEL4, LRRC70, CPZ, IL40, RSAD2, FGL2, SMIM38, SEZ6L, GCM2, ZEB2, EDDM3A, ASIC4,
MEP1B, NKX3-1, TNFRSF13B, RGPD1, SERPINE3, NFATC3, CYP2C19, PCDHA13, ISM1, CARS2, GABRR3, PLCXD3, SLC22A4, PPP1R9A, CEBPD, SCART1, IL2, PCP4L1, DLX5, C1GALT1C1L, TERB1, PDCL2, MRC1, KLHL6, SHD,
ANKRD55, SMAP1, ACSL6, FAM90A26, DYTN, RNASEL, CYP3A7, DNAH10, PVRIG, PPDPFL, C11orf91, GGT5, IL18BP, DEFB134, CYP26C1, F7, PNMA5, FKBP1C, MSC, CCL5, MAMLD1, BATF2, CSNK2A2IP, AK4, H1-6,
TMEM192, HCRTR1, SPATA12, G3BP2, GAL3ST4, SPATA22, MYO1H, IL33, LIX1, PAX6, CNTN5, CD38, C11orf87, ARX, PTX3, CD28, MOG, INSM1, AHSG, CNGA4, POPDC2, ZNF366, PCYT1A, ATP12A, SIX3,
DUSP13B, F5, PGAM2, SV2C, C5orf58, FGF22, MYO7A, TBPL2, PSME3, MAZ, ASB16, TGM1, CPLANE2, EPCIP, DHX37, IFI35, ENTPD8, CBY3, LMNTD1, SPRY4, TAL2, HCRT, KIF12, GRHL3, DGAT2,
ZNF431, ENPP4, WDR93, BGN, ABTB3, MEI1, CFAP57, UGT2B7, FIGLA, ZMYND12, POLR2J2, DNAI1, SPHK1, CPM, PDIA5, TEX46, ACP3, REM1, SAMD10, CNR2, PRR3, NIM1K, ALOX15, CARD14, PRR18,
FDXACB1, EMILIN1, NWD2, DUSP10, SEC14L3, MUC19, PTH2, TMOD4, CHI3L2, RNF224, SACK1A, HCLS1, ELAPOR1, MIDEAS, SFXN4, CEP19, GBP6, OR2F1, PIH1D2, TMEM229B, CLEC2A, XK, CELA3B, ATP8B4, TLX2,
PCDHAC2, PDZD9, MEI4, SPACDR, TRMU, C1QTNF7, PCDHAC1, SLC24A3, ORC6, DICER1, CRHR1, FXYD2, SLC6A7, FER1L6, LHCGR, ACKR4, PPP1R14C, KDM6A, PAQR6, MSX2, ZPLD1, FJX1, SAXO5, ALPK1, DUSP11,
MINAR1, OR2A14, MATCAP2, LOX, PLCD4, FBXL7, SLC22A13, FABP4, P2RX7, ITGB1BP2, DNAH2, GABRQ, IRF8, HBZ, PRAP1, TTC17, INHBA, SSH1, LCA5, TLR5, KLF5, IARS1, SHOX, LEF1, LPAR5,
SCNN1D, OCA2, PCDHGB5, SLC15A5, KLK14, MAJIN, VXN, GFM1

Silenced gene: SF3B1
